Silenced gene: CENPW
Species: Homo sapiens
Database: CM4AI KOLF21J CRISPRi Gene Perturbation Atlas, Harmonizome

Up-regulated genes (249):
A2ML1, ABCA4, ACTL10, ADAT3, ADCY4, AGAP2, AHSG, AKR1C1, ALK, ANKRD2, ANKRD34A, ANKRD62, ANKRD65, ARHGAP26, ARL5C, ASB14, ASCL5, ASGR2, ATOH1, ATP8B1, AZIN2, B3GNT8, BCL2L2, BIK, BTN3A3,
C1orf94, C1QTNF9B, C3AR1, C7orf57, CALCOCO1, CALML5, CATSPERH, CBY3, CCDC32, CCDC90B, CCN3, CCNA1, CCNI2, CD22, CD28, CDH10, CDH4, CDHR4, CES4A, CFHR4, CFHR5, CHIC2, CHRFAM7A, CIMIP7, CKM,
CLEC19A, CLEC2B, CLIC3, CMKLR1, CMTM5, COL20A1, COX6A2, CPLX1, CPLX4, CPO, CSAG2, CTRC, CUEDC1, CYP26B1, CYP2F1, CYP4Z1, DCTN2, DDX53, DEFB131B, DMRTC1B, DNASE1L1, DPYSL5, DST, DUSP13B, EBF4,
EDDM3A, ELAVL3, EMCN, ENTREP2, EPB41L2, FAM107A, FASTKD3, FCN1, FLACC1, FOXA1, FOXE3, FUT3, FYB1, GAL3ST2, GALNT5, GALNTL5, GDPD3, GLRA3, GNRH2, GOLGA8T, GP1BA, GPD1, GPR179, GPR22, GRM6,
HCRT, HIGD1A, HPCAL4, IER5L, IFITM5, IGFBP7, IL16, ILDR2, INSL6, INTS2, IRF5, IRX5, KCNA3, KCNE1, KCNE4, KHDC3L, KIAA1614, KIF20B, KLF2, KLHL6, KLRK1, LMO2, LOC124903317, LRRC4C, LRRC61,
LTB, LYVE1, MINAR2, MIP, MISP3, MRGPRX2, MROH5, MS4A15, MS4A5, MUC20, MUC7, MYADML2, MYBPHL, MYO1A, NELFE, NKX2-1, NOD2, NPC1L1, NPSR1, NR1I3, NRGN, NWD1, OCM, OPRK1, OR10AG1,
OSBPL9, OVOL3, OXER1, PADI4, PAGE4, PCDH15, PCDHGB5, PCDHGC3, PCDHGC4, PCSK5, PDF, PDZRN4, PFKFB1, PGAM4, PHC2, PHOX2A, PKP1, PLAAT2, PLEKHG7, PNOC, POU3F2, PPARGC1B, PPP1R27, PRAP1, PRKCB,
PROC, PROP1, PRPH, PRSS57, PSKH2, PSPN, PTGS1, PTK6, PTK7, PUS1, PWWP3B, RAMAC, RBM44, REEP6, RFPL2, RNF113B, RPL39L, S100A1, SCYL2, SDR16C5, SEMG1, SLA, SLC17A3, SLC17A8, SLC22A8,
SLC39A5, SLC8A3, SLC9C2, SMU1, SNAPC3, SP140, SPEF1, SRGAP2C, STARD6, SYCP2, TACR2, TAF1B, TBX20, TBX6, TCEA1, TDRD9, TECTB, TEX38, TLDC2, TMC2, TMCO6, TMEM31, TMPPE, TP63, TPPP,
TREML2, TRHR, TRPV5, TSPAN32, TTC27, TTC9B, TTLL9, TXNRD1, UBE2L5, UBXN10, UBXN2B, ULBP3, UPK1B, UPK2, USP49, VXN, WFDC6, ZBED3, ZDHHC11B, ZMYND12, ZNF439, ZNF575, ZNF843, ZNF91
